Organism: Homo sapiens
Source: Enrichr library LINCS L1000 Chem Pert
Set type: genes differentially expressed after treatment with a drug or compound
Resource: https://clue.io/

Up-regulated or higher (31):
RPA1 RREB1 TM4SF1 MPP3 ANKRA2 NRXN2 PPP1R14B NPRL3 PRDM2 JMJD7 ASB4 GMFB RAD50 LHCGR ENPP1 NPEPL1 PKLR KCND3 CTRB2 PPP1CA DNAJB2 IDUA REEP4 FOXC2 CDC14B
HSPG2 ZKSCAN5 TMEM161A TXNRD1 TAPBPL SHTN1

Down-regulated or lower (34):
AFF1 AQP1 ARHGAP25 ASMT BABAM2 BFAR CEP164 CLDN7 CPNE6 CREM DDR1 DSP EHD1 ELK4 HELZ JADE2 NPRL2 PCM1 POLR1HASP PPP1R17 RBM6 RHOV ZNF839 ZNF84 ZNF93
ZNHIT1 ZNRF4 ZP2 ZPBP ZRSR2 ZSCAN12 ZSCAN16 ZYX ZZEF1

Gene set: CPC008 PC3 6H-BRD-K77547509-10.0
